# CPC014 A549 6H-ei-156-10.0

Organism: Homo sapiens
Source: Enrichr library LINCS L1000 Chem Pert
Set type: genes differentially expressed after treatment with a drug or compound
Resource: https://clue.io/

Up-regulated or higher (93):
- ADCY9 (adenylate cyclase 9)
- ALG12 (ALG12 alpha-1,6-mannosyltransferase)
- APAF1 (apoptotic peptidase activating factor 1)
- APOBEC3A (apolipoprotein B mRNA editing enzyme catalytic subunit 3A)
- ARHGAP19 (Rho GTPase activating protein 19)
- ATOSB (atos homolog B)
- BBIP1 (BBSome interacting protein 1)
- BEX4 (brain expressed X-linked 4)
- BTG1 (BTG anti-proliferation factor 1)
- CAPN11 (calpain 11)
- CAPN5 (calpain 5)
- CDC14A (cell division cycle 14A)
- CDKN1C (cyclin dependent kinase inhibitor 1C)
- CEP104 (centrosomal protein 104)
- CLCNKB (chloride voltage-gated channel Kb)
- COCH (cochlin)
- CYP1A2 (cytochrome P450 family 1 subfamily A member 2)
- CYP2W1 (cytochrome P450 family 2 subfamily W member 1)
- DECR2 (2,4-dienoyl-CoA reductase 2)
- DOCK6 (dedicator of cytokinesis 6)
- DPT (dermatopontin)
- EID1 (EP300 interacting inhibitor of differentiation 1)
- ETF1 (eukaryotic translation termination factor 1)
- FERMT2 (FERM domain containing kindlin 2)
- HUNK (hormonally up-regulated Neu-associated kinase)
- HUS1 (HUS1 checkpoint clamp component)
- ID4 (inhibitor of DNA binding 4)
- IER3IP1 (immediate early response 3 interacting protein 1)
- IFI44L (interferon induced protein 44 like)
- IGF2R (insulin like growth factor 2 receptor)
- IGFALS (insulin like growth factor binding protein acid labile subunit)
- IGFBP1 (insulin like growth factor binding protein 1)
- IL22RA1 (interleukin 22 receptor subunit alpha 1)
- IL27RA (interleukin 27 receptor subunit alpha)
- INF2 (inverted formin 2)
- ING1 (inhibitor of growth family member 1)
- IQGAP1 (IQ motif containing GTPase activating protein 1)
- ITCH (itchy E3 ubiquitin protein ligase)
- ITGA4 (integrin subunit alpha 4)
- ITGA7 (integrin subunit alpha 7)
- ITGB5 (integrin subunit beta 5)
- ITPR1 (inositol 1,4,5-trisphosphate receptor type 1)
- IVNS1ABP (influenza virus NS1A binding protein)
- JPH3 (junctophilin 3)
- KATNA1 (katanin catalytic subunit A1)
- KIF22 (kinesin family member 22)
- MAP2K2 (mitogen-activated protein kinase kinase 2)
- MEIS3P1 (Meis homeobox 3 pseudogene 1)
- MLEC (malectin)
- MSX1 (msh homeobox 1)
- MT1G (metallothionein 1G)
- MTMR7 (myotubularin related protein 7)
- MYBL2 (MYB proto-oncogene like 2)
- NBR1 (NBR1 autophagy cargo receptor)
- NCAM1 (neural cell adhesion molecule 1)
- NCR3 (natural cytotoxicity triggering receptor 3)
- NEU2 (neuraminidase 2)
- NOS2 (nitric oxide synthase 2)
- NOTCH2 (notch receptor 2)
- NPAS2 (neuronal PAS domain protein 2)
- NPM1 (nucleophosmin 1)
- NR4A3 (nuclear receptor subfamily 4 group A member 3)
- NSUN6 (NOP2/Sun RNA methyltransferase 6)
- NUDT18 (nudix hydrolase 18)
- PARD3 (par-3 family cell polarity regulator)
- PHC1 (polyhomeotic homolog 1)
- PLCE1 (phospholipase C epsilon 1)
- PNP (purine nucleoside phosphorylase)
- PPFIBP2 (PPFIB scaffold protein 2)
- PPIA (peptidylprolyl isomerase A)
- PRAMEF11 (PRAME family member 11)
- PRKG1 (protein kinase cGMP-dependent 1)
- PRPSAP2 (phosphoribosyl pyrophosphate synthetase associated protein 2)
- PTMA (prothymosin alpha)
- RTN3 (reticulon 3)
- SHTN1 (shootin 1)
- SNRPD3 (small nuclear ribonucleoprotein D3 polypeptide)
- SULT1E1 (sulfotransferase family 1E member 1)
- SYNRG (synergin gamma)
- TAF1D (TATA-box binding protein associated factor, RNA polymerase I subunit D)
- TAF5 (TATA-box binding protein associated factor 5)
- TCF12 (transcription factor 12)
- TCF3 (transcription factor 3)
- TGFB2 (transforming growth factor beta 2)
- TGM3 (transglutaminase 3)
- TM9SF1 (transmembrane 9 superfamily member 1)
- TOX4 (TOX high mobility group box family member 4)
- TP53AIP1 (tumor protein p53 regulated apoptosis inducing protein 1)
- ULK2 (unc-51 like autophagy activating kinase 2)
- ZBTB24 (zinc finger and BTB domain containing 24)
- ZKSCAN4 (zinc finger with KRAB and SCAN domains 4)
- ZNF10 (zinc finger protein 10)
- ZNF512B (zinc finger protein 512B)

Down-regulated or lower (133):
NPC1 ANKRD55 CA12 GNAS LINC00652 IGHM ARFIP2 BCAT2 SMNDC1 DKK3 AJAP1 DSG2 COPZ2 EED AMDHD2 AQP1 ALX3 CYP3A5 EHD1 CD33 ABCF1 BNC2 CBFB ARHGAP32 HLTF
NALF2 CAT COG7 CDV3 CASP3 OXA1L EXOC3 HLF RAC2 PHGDH ASMT AMACR ADH5 CD8B FGFR2 AGRP GTF2E2 MELK DAG1 FKBP4 HEG1 ERLIN1 HCG4 B3GALT1 GNA12
FLOT1 ARHGAP25 GABRA4 AP3S2 PSMD2 ARPC2 ABCA5 CEP83 EIF1B ABHD2 ADCY10 ARHGAP28 HADHA ERAP1 CD86 BHLHE40 HROB ARID5B HEMK1 RFX5 DNAJC4 ANGPTL2 ABLIM1 GFER CASKIN2
AUH PSME2 EEF1D APEH ABCA6 DAXX MNAT1 NMT1 RPIA CDKN1C TIMP2 GRIN2C CARMIL1 STAT5B DEPDC5 LIPA JMJD6 CCDC33 XBP1 CACNB1 AURKA BTG3 EIF1AX SH3BP5 FAM149B1
ESS2 CCND3 GOLGB1 TSPAN4 CGGBP1 APBB2 HEBP1 APPBP2 DNAI2 FDFT1 TMCO1 BICD2 PTK2B NOSIP SYNGR3 CTNS BTC CCL5 FLNB AQP8 DPF2 ADH7 ZNF586 FAM149A DHRS2
GATA3 METRN HSPH1 CHI3L1 EDA KIF14 CD84 ATXN7L1
